# LJP005 MDAMB231 24H-geldanamycin-3.33

Organism: Homo sapiens
Source: Enrichr library LINCS L1000 Chem Pert
Set type: genes differentially expressed after treatment with a drug or compound
Resource: https://clue.io/

Up-regulated or higher (48):
EGFL6, CPE, ERG28, SLC6A14, CRYZ, FAM117A, LYPD1, COPG1, HSP90B1, DHCR7, HSPB8, CDH1, NUCB2, ASS1, ALOX15B, C14orf132, SELENOP, FLRT3, CAP2, CITED2, CCL20, NSDHL, VPS28, HMGCR, LMO3,
ERBB4, ACKR3, QPRT, SQLE, ITM2C, IGFBP3, HSPA1A, OLFM1, YPEL5, AURKA, KIF20A, BEX4, IDI1, STK26, P4HA2, OLFML3, CYP51A1, HSPH1, SLC2A3, MSMO1, PRUNE2, NXN, KLK3

Down-regulated or lower (46):
ADORA2B, AMIGO2, ASPH, CCNE2, CDC45, CDCA4, CDKN2A, DHFR, DUSP6, ENO1, ETV1, F2RL1, F3, FABP5, FOSL1, IER3, KLF6, KRT81, MAPKAPK3, MCL1, MCM3, MCM6, MICAL2, MSH6, MTHFD1,
MYC, PCNA, PHLDA1, PHLDA2, PLAT, PLAU, PLP2, PPARG, PPIF, PRIM1, RASA1, RNF128, S100A2, SERPINB1, SLC16A3, SLC20A1, SOX9, SPRY2, SRPX, TGFBR2, TSPAN8
